Organism: Homo sapiens
Source: Harmonizome dataset NIBR DRUG-seq U2OS MoA Box Gene Expression Profiles
Set type: drug perturbation
Association: gene-drug perturbation associations by differential expression of gene following drug perturbation
Measurement: gene expression by RNA-seq

Increased expression (7):
- PQBP1 (polyglutamine binding protein 1)
- MCM4 (minichromosome maintenance complex component 4)
- RHOG (ras homolog family member G)
- CRYAB (crystallin alpha B)
- KRT81 (keratin 81)
- RNF181 (ring finger protein 181)
- TRMT112 (tRNA methyltransferase activator subunit 11-2)

Gene set: AC-17-PC87_0.1uM
Dose=0.1uM, Chk2 Inhibitor II targeting CHEK2 (Novartis, 9969021)
Link: https://pubchem.ncbi.nlm.nih.gov/compound/9969021
